Organism: Homo sapiens
Source: Harmonizome dataset LINCS L1000 CMAP Signatures of Differentially Expressed Genes for Small Molecules
Set type: small molecule perturbation
Association: gene-small molecule associations by differential expression of gene following small molecule perturbation
Measurement: gene expression by L1000 assay

Increased expression (88):
VAT1 GRN H1-0 SLC35A3 SORBS2 1060P11.3 TTC3 SST RBP1 AZGP1 CST1 SGCB IGF1R ERBB3 RSRP1 FOXO4 CDKN1B CAMLG SECISBP2L VCAN SRRM2 SEZ6L2 ARMCX1 CD59 KLHL24
DLK1 MLPH NBR1 TMSB15A LINC00342 BTG1 NOP53 KDM5A IFITM1 SLC38A1 TPP1 LAMB2 RAP1GAP2 CYP4B1 DEPTOR TM4SF1 DNAJB2 HBP1 INSR SCGB2A1 CITED2 HCLS1 HMOX1 PPBP RNASE4
CYTH1 NEAT1 RTN2 NR4A2 JMJD1C GULP1 VAMP1 DNAJB1 SCNN1A NEU1 ANKRD10 SELENOP YPEL5 TRA2A MT1F RAP1GAP TRIM2 ADA2 ANK3 NPIPB3 RAPGEF2 H2AC6 GCC2 KIF13B AHNAK
SOS2 N4BP2L1 VPS13C KLHDC2 SCGB1D2 GLS OBSL1 RAB4A ANPEP SMAD3 LXN H2AC25 MAN2B1

Decreased expression (57):
ACTG2, AK4, AKAP12, AKR1B10, ASF1B, C1QBP, CCT2, CD44, CDC25A, CDC45, CDC6, CENPU, CSE1L, ENO1, FEN1, GINS1, HK2, HPRT1, ICMT, IGKC, IGL, JCHAIN, KLF4, MCM10, MCM3,
MCM4, MCM6, MCM7, MELK, MMP12, MRTO4, MYBL2, NME1, NOLC1, PAICS, PGAM1, PGM1, PLOD2, PMP22, PNP, PPP1R3C, PRKCB, RANBP1, RFC2, RFC3, RIOX2, RRM2, S100A7, SCD, SNRPF,
SNX10, SRM, TK1, TRIB3, TRIP13, TUBB6, TYMS

Gene list: BRD-K94012289_OSI-027_BT20_24_h_10_um
